# Oxetacaine

Organism: Homo sapiens
Source: Enrichr library LINCS L1000 Chem Pert Consensus Sigs
Set type: genes differentially expressed after treatment with a drug or compound
Resource: https://maayanlab.cloud/sigcom-lincs/#/Download

Up-regulated or higher (245):
ACKR3, ACTN4, ADAR, ADGRG6, ADGRL4, ADH1B, ADH7, ADIPOQ, ADIRF, AHNAK, AKR1C1, AKR1C2, AKR1C3, ALDH3A1, ANXA10, ANXA5, ANXA6, AP2M1, APH1A, APOA1, APOB, AREG, ARHGEF2, BAD, BAG6,
BCL11B, BCL2L1, BEX1, BFAR, BMP7, BRD2, BUD23, CALB2, CANT1, CARHSP1, CAV1, CBLB, CBX6, CCK, CD36, CD46, CDC20, CDK16, CEACAM6, CES1, CES2, CHAC1, CHD8, CLK2, CRABP1,
CRYBG1, CST3, CTDNEP1, CTSA, CUX2, CX3CL1, CYB5R3, DCX, DDIT4, DLST, DPM3, E2F2, ECM1, EFNB3, EIF1, EIF4A1, EIF5A, EIF5B, ELF5, ELK3, ENPEP, ENTPD6, EPHX1, EPS8, EREG,
ERP29, ETV1, F2RL1, FABP4, FBXO5, FEZ1, FKBP10, FKBP11, FLNA, FMO2, FMO3, FUT1, G0S2, GAA, GABRP, GALNT14, GANAB, GBP2, GLUL, GNG11, GPR37, GRK5, GSTA1, GTF2H4, GTPBP2,
GULP1, GUSB, HMGA1, HSD17B2, IARS2, ID1, IGF1R, IGFBP2, IGFBP4, IL13RA2, IL6R, INHBB, ITPR3, IVNS1ABP, KANK1, KCNK12, KLF6, KRT13, KRT15, KRT19, KRT8, LARP6, LDLR, LGALS4, LRP10,
LRRC49, LRRFIP1, MAFB, MAP3K4, MAVS, MET, MICALL1, MMP3, MOGS, MRTFB, MSMO1, MSRB2, MSX1, MUC5AC, MVP, MYC, NELFE, NET1, NETO2, NFKBIB, NNT, NPY1R, NTS, NUCKS1, NUDCD3,
NUPR1, OAZ2, OGDH, OLFM1, P4HB, PALMD, PDAP1, PDIA3, PDIA5, PDK4, PELI1, PFKFB3, PGAM1, PGR, PHF1, PLAAT3, PLIN2, PLOD3, PLSCR1, PNKP, PNN, PODXL, POLR2H, PPP1R1A, PRKX,
PROM1, PRR7, PRRC2A, PRRC2C, PRSS3, PSAP, PSMD2, PSMD4, PTX3, PYGB, R3HDM4, RAB13, RAC2, RAD23B, RBM34, RBM47, RGCC, RIPOR2, RNASET2, RND3, ROPN1B, RPS26, RUVBL1, S100A10, S100A11,
SEC14L1, SEC61A1, SERF2, SERPINB2, SERPINB5, SFRP1, SLC35G2, SLC6A14, SLC6A8, SLC7A1, SLC7A5, SMAGP, SNAP25, STC2, TAF15, TAGLN2, TCN1, TFF1, TFF2, TFPI, TFPI2, TICAM1, TM4SF20, TM4SF4, TMED9,
TMEM158, TMSB15A, TNFRSF11B, TPPP3, TRAF4, TRIM22, TRIM28, TSPAN13, TSPAN8, TUBB6, TUBG1, UBE2S, UBN1, UBQLN2, USP11, VEGFA, VWF, WDTC1, XPOT, ZNF232

Down-regulated or lower (247):
SULF1 MFSD12 FNBP1 SCN3A PTTG1 OXR1 COL5A1 SKP1 APOC1 CEMIP TPSAB1 DLD DSP TOX CLDN8 LCP1 LCP2 GREM1 MPC1 PCTP EPB41L4B DAB2 LIMCH1 HSPA9 TPM4
SCGB2A1 DBI TOM1L1 HSPA8 FOXF1 FGL2 HADHB HMG20B CXCL10 SC5D TARP PRKCQ GZMA ATP8A1 TCEAL9 PTPN7 DTX4 HLA-DMA TCIM GNAQ FERMT2 NDRG1 A2M HSPA12A LAPTM5
EXPH5 ERMP1 COMP LTF TPSB2 DUSP10 PDLIM3 LIMA1 G3BP1 CD9 RNASE6 DLK1 CDH11 AVIL EIF3M CFB STAR REEP5 MEIS2 HBB MXRA8 NOS3 SERPINF1 ACOX2 MGA
MCCC2 PBX3 RCAN2 COL3A1 ABHD3 TOX3 RGS1 ACSF2 NVL SLIT2 DMPK ITPR1 SLC4A4 CSTA KLK3 CALD1 ESRP2 COL4A3 SATB2 GMNN CD84 NAV2 GTPBP8 PTPRE CKB
WFDC1 HHEX NPIPB3 COL4A5 SPOCK1 OTULINL LCN2 ACTC1 LGALS2 SGCE PDGFRA DHRS2 DNAJC12 MRPL13 PDGFRL GRSF1 SFRP4 PEG10 TPD52 ZNF430 PSMD5 TRA2A TIMP3 GJA1 NUSAP1
MSMB HOPX MED13 ARMCX2 LGALS1 SPON1 SCNN1A PTER DEGS1 KDM5D EPHA3 SPINK2 DEFB1 ORC5 CA2 PLAT SORL1 TACSTD2 CLNS1A S100A8 MAN1C1 CILP SOAT1 TMEM45A HLA-DQA1
MUC16 VIM SLC23A2 TCF4 CST6 SRGN S100A7 SCG5 HSPE1 SNX7 ESRP1 LITAF HLA-DPA1 NFATC3 HLA-DQB1 HBD MEIS1 CRYBG3 PCP4 PCLAF CAPG PPFIBP2 C3 SORD CDS1
FABP5 CDK14 CDH6 CLIC4 CXCL8 NDUFS4 IKZF1 PUF60 COMMD10 RSF1 ITM2C SYBU LRRN3 NR3C1 ADARB1 RAP1A POLR2K CCN2 CCN3 CGA CHN1 HOXB2 ALOX5AP ZNF652 NUP85
FN1 CASD1 NRIP1 SLC35F2 ST6GALNAC5 FAM13B CTSK PDP1 HTRA1 NPM1 NR2F6 EPHB2 S100A9 ERC1 RELB LPAR1 MKNK1 OAT POLR1D JAM3 CXCL14 MXRA5 ABCC4 NRCAM ATP5MC3
CNN3 CLDN10 GGCT DNAJC6 RPP40 MAP7 ENOPH1 ENC1 COL16A1 SCGB1D2 GSE1 BIRC3 DOP1B NID2 PRKAR2B GAB2 AKR1B1 HLA-DMB SLC15A2 LBH NREP SLIRP
